# GRN deficiency (mutation) human GSE13162 sample 1722

Organism: Homo sapiens
Source: Enrichr library Gene Perturbations from GEO
Set type: genes differentially expressed after knockdown, knockout, mutation or overexpression of the named gene
Resource: http://www.ncbi.nlm.nih.gov/geo/

Up-regulated or higher (222):
ACACB ADARB2 ADGRD2 ADGRF5 ADH1B ADIPOR2 AKR1C1 AKR1C2 AKR1C3 ALOX15B ALOX5AP ANGPT2 ANKRD36 APOD ARHGAP29 BAZ1A C1QA C1QB C3AR1 C5AR1 CCDC69 CCND1 CCR1 CD14 CD163
CD74 CDA CENPB CLCA4 CLEC7A CNPY4 COL9A3 COX7A1 CRYBB1 CSF1R CTSC CUEDC1 CX3CR1 CXCL2 CYP11B2 CYP4B1 CYTIP DCAF16 DCN DDX39A DDX3Y DOCK2 DPYD DSE DUSP1
DUSP6 DUX1 DUX4L7 EIF1AY ERBIN ERV3-2 ESF1 ETS2 EVI2B F13A1 FCER1G FCGR2B FCGR3A FHL5 FMO2 FMO3 FOXD1 FOXO4 FTSJ3 GAB2 GDF2 GIMAP4 GIMAP6 GLTP GOLIM4
GPR183 GPX3 GSTT1 H2AC19 H2AC8 H2BC12 H2BC12L H2BC5 H2BC8 HCLS1 HDAC7 HERC2P3 HERC5 HIGD1B HIPK2 HLA-DMA HLA-DMB HLA-DPB1 HLA-DQA1 HLA-DRA HLA-DRB5 HNRNPUL2 HP HPR HPSE2
IFI16 IFI44L IGKV1OR2-108 IL1R2 ISG15 ISYNA1 ITGA10 ITGA8 ITGB3BP JCHAIN KCNJ16 KCNJ18 KDM5D KIAA1661 KIF1A KIF5A KIF5B KLF4 KLKB1 LAPTM5 LHB LHFPL2 LOC100133583 LOC100505584 LOC100509558
LOC283683 LPAR1 LY75 LY86 LYVE1 MAP3K8 MAP4K4 MARCO MCM7 MCTP1 MOBP MRC1 MS4A4A MS4A6A MT1E MT1F MT1G MYO10 MYOT NAA15 NBPF20 NEK7 NET1 NFIC NLGN4Y
NPTX2 OAS1 OAS3 OMD OR7C2 P2RY13 P2RY14 PAPSS2 PFKP PIEZO2 PILRA PLAC8 PLAT PLCG2 PLEKHM2 POU3F2 PROC PTMA PTMAP5 PTPRC PVALB RAPGEF4 RASA4B RASA4CP RASGRP3
RBM47 RERGL RGCC RGS19 RGS5 RNASE2 RNASE6 RNASET2 RORA RPGR RPS4Y1 RSRC1 S100A12 S100A4 SAMSN1 SASH1 SELENOP SETP4 SLA SLC2A5 SLC38A2 SLC6A12 SLC7A7 SMC3 SMPX
SNX6 SOX5 SPP1 STON1 TBXAS1 TEAD1 TFAP4 TNFSF10 TNS3 TRAK2 TSNAX-DISC1 TYROBP VASP VILL VNN2 VSIG4 WSCD1 XAF1 ZCCHC24 ZNF160 ZNF646 ZNF652

Down-regulated or lower (378):
ABI1, ACKR1, ACOT2, ACSBG1, ACTG2, ACTL6B, ACTR3B, ADAM23, ADI1, AK5, ALG6, AMPH, ANKRD6, ANO3, ANXA1, AP3B2, AQP4, ARHGAP32, ARHGEF26, ARHGEF3, ARPP21, ASTN1, ATF3, ATP1A3, ATP2B1,
ATP6V1B2, ATP6V1G2, ATRNL1, B3GALNT1, B3GNT1, BASP1, BCL11B, BEX1, BTBD3, BTBD8, CACNA2D3, CACNG3, CALB1, CALB2, CALY, CAMK1G, CAMKV, CAMTA1, CAP2, CARTPT, CCDC181, CCL2, CCN1, CD200, CD24,
CD44, CDH10, CDH12, CDH13, CDH18, CDK5R1, CHGA, CHGB, CHI3L2, CHL1, CHN1, CHRM3, CHST1, CHST7, CIT, CKMT1A, CLDN10, CNKSR2, CNN3, CNR1, CNTN1, CNTNAP2, COL1A2, COL3A1, COL4A1,
COL4A2, COL4A5, COPG2IT1, CP, CPNE6, CRB1, CRYM, CSRNP3, CUX2, CXCL14, CYBRD1, CYFIP2, CYP4F11, CYRIA, DCLK1, DEPP1, DIRAS2, DIRAS3, DLG2, DNAJB1, DOCK3, DOK5, DPY19L2P2, DYNC2LI1, EDN1,
EEF1A2, EFEMP1, EGFL6, EGR3, ELAVL4, ELOVL2, ELOVL4, EMP1, ENC1, ENO2, ENOX1, ENTPD3, ENTREP1, ERC2, F3, FABP5, FAS, FEM1C, FGF13, FGF9, FRMPD4, FZD3, GABBR2, GABRA1, GABRA2,
GABRA5, GABRG2, GADD45A, GCLM, GLRB, GLS2, GNA13, GNA14, GOLGA8B, GPC5, GPHN, GPR22, GPR6, GPRASP1, GRIA1, GRIA2, GRIN1, GSTM3, HACD3, HILPDA, HOMER1, HOPX, HPCA, HPCAL1, HPCAL4,
HPRT1, HSPA4L, HSPA5, HTR2C, IL13RA2, IL33, IL33R, INA, INPP5F, ITM2C, KALRN, KCNJ6, KIAA0408, KIT, KPNA5, LAMP5, LDB2, LINC00342, LOC100506076, LRIF1, LRIG1, LRRC2, LRRC8B, LRRTM2, LRRTM4,
LTF, LUM, LY6H, LZTFL1, MAD2L1, MAOB, MAPK1, MAPK10, MARCHF3, MEF2C, MEST, MGP, MLLT11, MOAP1, MOXD1, MRTFB, MTARC2, MYT1L, NAP1L2, NAP1L3, NBEA, NCALD, NCAN, NCDN, NDFIP1,
NDP, NDRG4, NDST3, NECAP1, NEFL, NEFM, NELL1, NELL2, NETO2, NEUROD1, NIPSNAP3B, NLGN4X, NLRP1, NMD3, NMNAT2, NOL4, NPL, NPTX1, NPY1R, NQO1, NR3C2, NRAS, NRGN, NRXN1, NSF,
NSG2, NTSR2, NUDT11, OBI1, OGDHL, OGN, OPCML, P4HTM, PAK3, PAQR3, PCDH8, PCDHA1, PCSK1, PCSK2, PDIA5, PDZRN3, PENK, PEX6, PGAM2, PGAP4, PHYHIP, PKIA, PLIN1, PLK2, PLPPR4,
PNMA1, PNMA2, PPDPF, PPFIA4, PPL, PPM1E, PREPL, PRKCB, PRRX1, PSAT1, PSD3, PSPH, PTH2R, PTK2B, PTPRN, PTPRT, RALYL, RASL10A, RBFOX1, RCN1, REEP1, RFPL1S, RFPL2, RGR, RGS11,
RGS17, RGS20, RIDA, RIMBP2, RMDN1, RNF128, RPH3A, RPS26, RTN1, RTN3, RWDD2A, RYR2, RYR3, S100A10, SCAMP5, SCG2, SCG3, SCG5, SCGB1D2, SCN1A, SCN2A, SCN3B, SERPINA3, SERPINI1, SEZ6L2,
SFN, SGPP1, SH3GL2, SIDT1, SLC12A5, SLC17A6, SLC17A7, SLC24A3, SLC26A2, SLC39A14, SLC47A1, SLC8A2, SLC9A6, SLITRK5, SMS, SNAP25, SNAP91, SNCB, SNRPN, SNTG1, SNX10, SPATS2, SRPX, ST6GALNAC5, STMN2,
STMN4, STX1A, STXBP1, SUSD4, SV2B, SYBU, SYN1, SYN2, SYNGR3, SYP, SYT1, SYT5, TAGLN, TENM1, THAP9-AS1, TIMP1, TMEM158, TMEM185B, TMEM231, TMEM35A, TMPRSS3, TNC, TPST1, TRHDE, TRIM36,
TSPAN3, TSPAN7, TSPYL1, TSPYL4, TTPAL, TUBA4A, TUBB2A, TUBB2B, TUBB3, TUBB4A, TUBB6, TUFT1, TUSC3, UBD, UCHL1, VAMP2, VIP, VSNL1, WASF1, WIF1, XIST, XK, YWHAH, ZMAT4, ZNF204P,
ZNF365, ZNF529, ZSCAN31

Study: GSE13162
